SRF MUT MOUSE GSE1948 CREEDSID GENE 1393 DOWN
Mus musculus (genes given as human orthologs), ChEA3 benchmark signatures

Content: genes that go down after a single transcription factor is knocked out, knocked down or overexpressed (GEO study)

Genes (317):
AAMP, ABCF1, ACTA2, ACTB, ACTG1, ACTG2, ACTN1, ACTN4, ACTR3, ADSS2, AKR1A1, ALDH7A1, ANKZF1, ANXA1, ANXA2, ANXA3, ANXA5, ANXA6, AP2M1, APEX1, APLNR, APOE, APP, ARF1, ARFGAP2,
ARPC3, ASAH1, ASS1, ATOX1, ATP1B3, ATP5MK, ATP6V0C, ATP6V0E1, ATXN10, BANF1, BASP1, BAX, BCAP31, BEX4, BMP4, BRD2, BSG, BTG2, BUD31, CALM1, CAPN2, CAPNS1, CAPZB, CARHSP1, CCN2,
CCNE1, CCT3, CD151, CD81, CDC20, CDC37, CDC42, CDKN1C, CFL1, CITED2, CKAP4, CKS1B, CLDN4, CLDN6, CLNS1A, CLTA, CMTM7, COG6, COL18A1, COL4A1, COPB2, COPS6, CORO1C, CRTAP, CSNK1G2,
CSRP2, CSTB, CTNNA1, CTSD, CTSL, DAXX, DCTN3, DCTPP1, DDB1, DMTN, DSCAML1, DSP, DSTN, DYNLL1, EEF1A1, EEF2, EHMT2, EIF2S1, EIF3B, EIF3G, EMC8, EMD, EMP1, ESD, ETF1,
EXOSC7, F11R, FGF4, FKBP4, FOLR1, GABARAP, GBX2, GET3, GLDC, GM2A, GNAI2, GNAS, GOLM1, GPR50, GRK6, GSK3A, GSN, GTF2H4, GTSE1, H2AC6, H2AX, H3C2, HBEGF, HCFC1R1, HIGD2A,
HMGA2, HMGN1, HSPA5, HSPG2, HTRA1, HYAL2, ID1, ID3, IER3, IGF2, IGF2BP1, INPPL1, IPO5, ITGB1, ITM2B, ITPK1, JPT1, JUND, KDELR1, KIF1C, KLF5, KRT18, KRT8, LAPTM4A, LDHA,
LEFTY1, LGALS1, LLGL2, LPP, LRRC59, LTBP4, MANF, MAP4K4, MAPK6, MARCKSL1, MBD3, MDH2, METAP1, MFGE8, MIDN, MPRIP, MRPS24, MTFR1L, MYADM, MYL12A, MYL12B, MYO1C, NDUFA11, NDUFA7, NDUFA8,
NDUFV1, NEDD8, NHP2, NISCH, NOCT, NOMO1, NT5DC2, NUP54, NUP93, OGFR, PA2G4, PABPN1, PAWR, PCBP1, PCOLCE, PDHB, PEG3, PERP, PFDN6, PFKL, PFN1, PGK1, PGLS, PHB2, PHC1,
PHF23, PHGDH, PHLDA2, PHLDA3, PHLDB2, PIM1, PIM3, PLIN2, PLK2, PLP2, PMP22, PNP, POLR2F, POLR2J, POLR2M, POMP, PPM1G, PPP1R18, PRDX4, PRDX6, PRNP, PRPF38A, PSMA2, PSMA4, PSMA5,
PSMB2, PSMB3, PSMB7, PSMD3, PSMD7, PTMS, QDPR, RAC1, RALY, RBM3, RBM8A, RBPMS, RCN2, RFC5, RHOA, RHOB, RNASEH2C, RNF10, RNPS1, RPL28, RPL36, RPL37A, RPS10, RPS23, RPS25,
RPS28, RRAGA, RSL24D1, S100A10, S100A11, S100A6, SAMM50, SAT1, SBDS, SDHD, SENP3, SEPTIN7, SEPTIN9, SERF2, SERPINH1, SGIP1, SIDT2, SINHCAF, SLC25A4, SLC2A1, SLC2A3, SLC6A18, SNU13, SNX17, SOX11,
SPARC, SRM, SRRT, SSR2, SSR3, SSRP1, STIP1, SUGT1, SUMO3, TAGLN, TCEAL9, TCF15, TM9SF2, TMED2, TMED9, TMOD3, TMSB4X, TPI1, TPM4, TPT1, TSC22D1, TSPAN4, TSPAN9, TXNDC5, TXNL4A,
U2AF2, UBE2L3, UBE2N, UBE2R2, UBE2S, UQCRQ, UTF1, VCP, VKORC1, VPS29, WDR1, WDR45B, WLS, XPO7, YWHAB, YWHAZ, ZWINT
